Gene list: Mut KD mouse GSE41044 sample 2736
Species: Mus musculus
Database: Enrichr library Gene Perturbations from GEO
Study: GSE41044
Set type: genes differentially expressed after knockdown, knockout, mutation or overexpression of the named gene
Resource: http://www.ncbi.nlm.nih.gov/geo/

Up-regulated or higher (282):
4930483J18Rik, 4930578G10Rik, 4933409K07Rik, 9530091C08Rik, A630001G21Rik, Aacs, Abcb1a, Abcb1b, Acnat2, Acy1, Adck1, Adh1, Adra2b, Ahsp, Ak4, Akr1c12, Akr1c19, Alas1, Alkal2, Ang, Apoe, Apol7c, Arhgap15, Arrdc4, Aspn,
Atp5mg, Bank1, BC005685, BC018473, BC035947, BC040756, Bex1, Bhlhe40, Bloc1s3, Blvrb, C3, C4b, Ca11, Cav1, Ccl19, Ccl21f, Ccl8, Ccn1, Cd300ld5, Cd37, Cd48, Cd52, Cd53, Cd79a, Cd79b,
Cebpd, Ces1d, Ces1e, Cfap77, Cfb, Cish, Clec2d, Clec2i, Cnpy1, Col27a1, Cry1, Cxcl13, Cxcl2, Cxcr4, Cygb, Cyp24a1, Cyp2a5, Cyp2c23, Cyp2d9, Cyp4a12a, Cyp4a12b, Cyp4b1, D130062J21Rik, D730001G18RIK, Derl3,
Dmrt2, Dock2, Dpys, Dusp1, Emp3, Fabp1, Flrt1, Fos, G0s2, Gadd45g, Galnt18, Gdpd3, Gimap3, Gm2192, Gm21953, Gm3892, Gm3893, Gulo, Gypa, H2-Aa, H2-Eb2, H2-Ob, H2-Q6, Havcr1, Hdc,
Hmgn2, Hoxc4, Hsd3b2, Hspa2, Hspa5, Htr3a, Ier3, Ifi44l, Igfbp4, Igha, Ighg3, Ighm, Ighv1-26, Ighv1-72, Ighv14-2, Ighv3-6, Igk-V28, Igkc, Igkj1, Igkv1-117, Igkv10-96, Igkv4-55, Igkv4-59, Igkv4-68, Igkv4-80,
Igkv4-91, Igkv5-43, Igkv6-15, Igkv6-20, Igkv6-23, Igkv8-19, Igkv9-120, Iglc3, Irf2bpl, Isg20, Itga4, Itgam, Itgb2, Jchain, Jun, Kcnh5, Kcnk5, Klf10, Klk1b22, Klk1b7-ps, Klk1b8, Krt86, Krtcap2, L2hgdh, Laptm5,
Lcn2, Lmo4, LOC433053, LOC435333, LOC637260, Lonrf1, Ltc4s, Lyz2, Manf, Map3k20, Mela, Mfsd2a, Mgp, Mir23b, Mir703, Mir92-1, Mogat1, Ms4a1, Mturn, Nat8, Nat8f2, Nat8f5, Nat8f6, Nat8f7, Nkg7,
Nnat, Noct, Npy, Ear2, Nrep, Ntf3, Nuak2, Or10q1, Or10v9, Or6c8, Or8s8, Osgin1, P2ry10, Paqr5, Pdk1, Pea15a, Per2, Piga, Pisd-ps2, Pisd-ps3, Pknox2, Plek, Plekhb1, Plk3, Pln,
Pnma8b, Pou2af1, Prg4, Prkcb, Prlr, Prnp, Prr23a1, Ptprc, Pvalb, Rac2, Rarres2, Rbm11, Rhobtb1, Rnf39, Rnu12, Rnu2-10, Rorc, Rprl1, Rps12, Rps29, Rps3a1, Rs5-8s1, Saa3, Sae1, Serpina3n,
Serpina6, Serpinb1a, Slamf6, Slc13a1, Slc17a3, Slc20a1, Slc23a3, Slc25a25, Slc29a1, Slc6a15, Slc6a20a, Slc7a13, Slco4c1, Smcp, Snora20, Snora30, Snora31, Snora33, Snora44, Snora61, Snora62, Snora69, Snora70, Snora74a, Snora75,
Snord118, Snord14d, Snord14e, Snord15b, Snord3b4, Sp140l1, St8sia1, Stk17b, Sult6b2, Tet2, Tgm1, Thbs4, Tmem150a, Tmod1, Tmsb10, Tnfaip8, Tnfrsf10b, Tnfrsf17, Tob2, Trim10, Trim7, Tsc22d1, Tspo, V165-D-J-C mu, Vaultrc5,
Vcam1, Vstm2a, Xbp1, Zfp36l1, Zfp74, Zfp939, Zfp947

Down-regulated or lower (318):
Mpp1, Bhlhe41, S1pr1, Sprr1a, Mup20, Ech1, Dglucy, Uprt, Akr1b1, Vmn1r6, Lgr4, Nmi, Ttpa, Sprr2e, Mir340, Nabp1, Apoc3, Tceal1, Sostdc1, Gsk3a, Slco4a1, Idi1, Slc22a14, Akap19, Fabp7,
F13b, Ocln, Mir30e, Plau, Rpain, Zfp874b, Ldlr, Chrdl1, Nfu1, Plin1, Nup62cl, Zfp39, Zfp85, Cyp2f2, Kcnt2, Odad1, Zfp51, Or8b47, BC023105, Psca, Fa2h, Ifi213, Zim1, Fabp4, Mup4,
Vat1, Tyw5, Trim12a, Ak6, Adgrg3, Scd1, Abi3bp, Hmgcr, Sqle, Ifit3b, Rnf183, Aldh1a3, Slc4a7, Ly6f, Mcts1, BC067074, Fam110c, Mup1, Prss35, Cks2, Irak2, Smim20, Snrpb2, Bivm, Cidec,
Sucla2, Ly96, Cox8b, Igfbp3, Lgals6, Zfp119b, Scpep1, Or5ak4, Cfd, Gem, Id3, Slc18a1, Negr1, Slc7a8, Upk1b, Vma21, Gm11992, Angpt2, Nsdhl, Uqcrb, Cdkn3, Pgpep1l, Shroom4, Slc22a26, Msmo1,
Xlr5a, Dio1, Lin52, B4galt6, Slc16a10, Dpp4, Tspan6, Ttc8, Hsd17b2, Ppargc1a, Depp1, H2ac6, Oas1c, Fbxo21, Sarnp, Nrip3, Dpep1, Vmn1r201, Mgat4a, Tacstd2, Zfp27, Adamts5, Fnip2, Rdh11, Cysltr2,
9030619P08Rik, Lnpk, Vmn1r19, Cyp4f14, Ugt2b38, Akr1c18, Dtwd1, Sprr2a2, Aph1a, Ceacam1, Sprr2a1, Zfp930, Vmn1r34, H3c15, Zfp763, Bbox1, Ciart, AA388235, Ifit3, Mup6, Serpina1f, Ctns, Ica1, Fgf9, Rhobtb2,
Trim5, Rab27a, Nudt10, Pcsk6, S100g, Lox, Adipoq, Ugt2b5, Ugt3a1, Cops8, Gabrb3, Pop4, 2410024N13Rik, Nr1d1, Pcyox1, Atp5mk, Neu1, Col8a1, Acsm5, Or8b53, Pttg1, Qpctl, Slc30a4, Pik3c2a, Igfbp1,
Arhgap11a, Tfpi2, H1f3, Prkar2b, Mgat2, Cox11, Kcnh1, Churc1, Epb41l3, Sc5d, Fads1, Pde7a, Tgds, Thrsp, Lsm8, Vmn1r18, Zfp945, Trim13, Zfp109, Retnla, Tc2n, Gm7444, Gtf3c2, Mettl27, Zc3h12c,
Gsdmc2, Sec14l3, Insig1, Peg3, Serpina1d, Gm128, Zfp938, Fasn, Rnf125, Mmut, Cldn11, Upp2, Slc14a2, C1qtnf3, Atp4a, Sbspon, Cldn1, Agmo, Angpt1, Trappc2, Lrrc8b, Dock9, Gstm2, Phyhip, Wfdc16,
Slco1a4, Gpat3, Rtp4, H2-T27, Lyset, Sgk2, Pla2g5, Ifit2, Arl6ip6, Bbs7, Ddc, Sycn, Vmn1r20, Cidea, LOC100048884, Upk1a, H1f2, Irs1, Lrrc28, Slc22a7, Klhl24, Spag5, Acsf2, Cmbl, Urb2,
Flacc1, Mup7, Mt2, Slc9a2, Ttr, Lrat, Hsd17b14, Tfpi, Slc6a19, Rragd, Rpa3, Serpina1c, Ggct, Clec2h, Cox7a1, Adgrf1, Retn, Capn13, Apmap, Tmem97, Bmp15, Uggt2, Slc22a30, Mospd1, Ugt2b34,
Gpam, Esm1, Ndufa1, Trim30d, Ifit1, Herc6, 1700001J11Rik, Plac9, Ca5b, Inmt, Scn7a, Ceacam2, Cd59b, Eva1a, Lrmda, C1galt1, Mup2, Mir32, Hmgn5, Zfp69, Erbb3, Ston1, Lpl, Mir301b, Scgb1c1,
Kif23, Prrg4, Capg, Bcl6, Hhip, Syne4, Ca3, Sptssb, B3galt2, Rell1, Anp32-ps, Thnsl2, Maf, Ethe1, Mospd2, Dipk1a, Gdpgp1, Tmem254
